BRD-K68174511_torin-2_MCF10A_24_h_3.33_um
Homo sapiens, Harmonizome dataset LINCS L1000 CMAP Signatures of Differentially Expressed Genes for Small Molecules

Set type: small molecule perturbation
Association: gene-small molecule associations by differential expression of gene following small molecule perturbation
Measurement: gene expression by L1000 assay

Increased expression (146):
1060P11.3, ABCC3, ABHD4, AMIGO2, ANK3, APOD, AREG, ARMCX1, ATF4, ATP9A, BNIP3L, BTG1, CALCOCO1, CBLB, CCNG2, CD9, CDK19, CDKN1C, CFD, CFLAR, CHRDL1, COBL, COL10A1, CRIP1, CRYAB,
CST1, CXCL14, CXCR4, CYP26A1, DEPP1, DHRS3, DKK3, DNAJB2, DOCK9, DST, DUSP3, EAPP, EFEMP2, EFHC1, EFNA1, EGFR, EPS8L2, ERBB2, EZH1, F13A1, FAM50A, FAXDC2, FBXW4, FEZ1, FMO2,
FOXO3, GAA, GADD45A, GADD45B, GALC, GATA3, GATAD1, GBP2, GNAI1, GOLGA8A, GPNMB, GPX4, GRN, GSN, GUSBP3, H2AC6, HBP1, HDAC5, HLA-E, HOOK2, HPGD, IDS, IER5, IGBP1, IGF2BP3,
IRF9, IRS2, ITGA10, ITGA3, ITGB4, ITGBL1, KCNN4, KLF9, KLHL21, KLHL24, KRT19, KYNU, LGALS3, LTBP1, MARCHF2, MYH11, NAV2, NEAT1, NMRK1, NOP53, NOTCH3, NPDC1, NR3C1, NT5E, NUPR1,
OPTN, PDCD4, PER1, PGLS, PIK3IP1, PLAAT3, PNRC1, POLD4, PPP1R15A, PRELP, PRTN3, PTN, PXDC1, RASA1, RBKS, RGCC, RIOK3, RRAGC, RSRP1, S100P, SAT1, SEMA3C, SLC16A5, SLC1A1, SLC35E2B,
SLC38A1, SLC7A7, SNHG32, SOX4, SPATA20, SQSTM1, SRPX, STX1A, SULF1, SYNE2, TFPI, TGM2, TPP1, TSC22D3, VAT1, WDR45, YPEL5, ZBTB16, ZNF277, ZNF91, ZSCAN18

Decreased expression (110):
POLR3K, TYMS, KAZN, SDF2L1, CXCL8, YRDC, TUBB6, DNAJA1, HSPA14, MYBL2, POLE2, DTL, KIF20A, TFAM, LBR, TMEM97, PARP2, PUM3, S100A8, PCNA, NAV3, HNRNPAB, ELAVL1, MCM5, DLK1,
PAICS, IFRD2, ATAD2, G3BP1, PPIF, CSE1L, SCGB1D2, USP1, MCM3, TSPAN13, PI3, NOLC1, TRIP13, GINS2, EZH2, MCM6, CCL20, RRM2, MELK, ADRB2, IL1RN, SORD, PHLDA1, SKP2, CDK1,
FEN1, MCAM, MCM2, SNRPD1, MAD2L1, ZWINT, RFC5, ELP1, ADI1, ABCE1, SEH1L, PARP1, FOSL1, ASF1B, SLC16A3, HOXA5, LSM6, TMX1, QDPR, GLIPR1, PSAT1, PRPS1, CDC6, SHQ1, CDC25A,
MAK16, TFRC, S100A9, MCM10, SRSF7, ATP1B1, PHGDH, INPP5A, MRTO4, DNAJC9, PBK, HSPD1, VSNL1, LMNB1, RANBP1, HPRT1, DLC1, MCM4, SNAP25, RFC3, WT1, VRK1, GINS1, ODC1, CCNA2,
PGAM1, MGST2, KIF18B, PLAT, MLLT11, CCT2, EIF4E, MYCBP, CXCL1, LAPTM4B
